Gene set: TLR2
Species: Homo sapiens
Database: Harmonizome dataset LINCS L1000 CMAP CRISPR Knockout Consensus Signatures
Description: toll-like receptor 2. The protein encoded by this gene is a member of the Toll-like receptor (TLR) family which plays a fundamental role in pathogen recognition and activation of innate immunity. TLRs are highly conserved from Drosophila to humans and share structural and functional similarities. They recognize pathogen-associated molecular patterns (PAMPs) that are expressed on infectious agents, and mediate the production of cytokines necessary for the development of effective immunity. The various TLRs exhibit different patterns of expression. This gene is expressed most abundantly in peripheral blood leukocytes, and mediates host response to Gram-positive bacteria and yeast via stimulation of NF-kappaB. [provided by RefSeq, Jul 2008] (NCBI Entrez Gene Database, 7097)
Link: https://ncbi.nlm.nih.gov/gene/7097
Set type: gene perturbation
Association: gene-gene associations by differential expression of gene A following perturbation of gene B
Measurement: gene expression by L1000 assay

Increased expression (249):
GAPDH, LCN2, S100A7, DSP, KRT14, KRT16, S100A9, KRT6A, CYP1B1, ALDH3A1, KLK11, KRT17, PERP, AKR1B10, TARP, SPRR2B, KRT6B, RPS4Y1, TPSAB1, EIF1AY, KDM5D, AMDHD2, KRT15, SERPINB3, AKR1C2,
GLOD4, EPHB2, SFN, CA12, KLK6, AKR1C1, CSTA, CTNND1, FGFR1, CNOT4, CLCA2, SPRR1A, S100A8, SYNGR3, PI3, RHCG, LEF1, TRIM29, TGM2, S100A2, TRIM16, RDH11, OPN3, KLK8, CTSH,
PKP1, VSNL1, MZB1, SPRR1B, FTH1, KRT1, KLK7, GPX2, SPINK5, CST7, CCL19, CALML5, YBX3, KLK10, USP7, POU2AF1, SERPINB4, FOXD1, DHCR24, ADI1, IPO13, CD38, SLPI, FUCA1, LORICRIN,
DEGS1, EPHB6, SFTPA2, SLC7A11, PIEZO1, DSG1, CALML3, TGFA, IGFBP3, UXT, KRT5, KLK2, TM9SF3, CIAO3, CTSV, SERINC5, SATB2, AQP3, NPY, TECR, SFTPB, SEMA3B, CPS1, CD177, ALDH2,
SLURP1, MET, SMARCD3, NKX3-1, COL7A1, PGD, SLAMF7, MAP7, GJA1, MPC2, CEMIP, SERPINB5, TNFAIP8, LAMB3, SULT2B1, OSBPL3, S100A12, MORN1, PTGDS, NQO1, TRPM4, TGM1, NBL1, OSGIN1, PKP3,
RNF167, P3H2, ETS2, SOX9, ERMP1, HLA-DQA1, PRKCZ, NPC2, SERPINB7, SPOCK2, CRLF1, DEFB1, HSPA4L, CLN3, TMEM45A, KLK3, SMOX, MSMB, PPL, TLK1, IVL, GSTP1, DYNLL1, GP1BB, DOHH,
CPTP, ITM2C, TUBA4A, ALDH3B1, DEFB4A, NVL, TBC1D2, CHP1, CD8A, CLIP3, SFTPD, ELF3, TM4SF1, SQLE, CRNN, BRD8, QPCT, MALL, CKAP5, TYMS, PTGES, NUPR1, MMP12, CDSN, MAP2K2,
PILRB, TMEM131, LIF, H2AC25, RALB, EXOSC7, CCL5, RTN3, PRSS22, TIMM9, TACC2, TM7SF2, GPC1, TEX264, DNAJB2, KLK5, S100P, KYNU, GADD45A, R3HDM1, JCHAIN, LTF, GIPC1, ALOX15B, CRYM,
ABCB6, TPD52L1, ACP3, S100A4, DSC2, EREG, SLC3A2, SERPINE2, RUFY1, CFB, LY6D, AKR1C3, ADGRE5, DSG3, GPATCH8, APOC1, CAPG, SLC7A1, NEFH, CHST2, PINK1, MMP1, PLPP2, TCTN2, CD82,
PLAAT4, KIAA0513, GZMK, FBLN1, DGS2, SRD5A1, TMEM132A, EVPL, STX1A, HOPX, NISCH, EMP1, PYGL, KLF5, SAMD14, COL16A1, PRSS8, COMT, COXFA4L2, CD151, FOXC1, PCBP4, ZNF282, SCEL

Decreased expression (250):
PROM1, CHEK2, IFIT1, IFI44L, XIC, FHL1, PLIN2, RSAD2, TIMM22, GUSBP3, IFI6, IFI27, ADH1B, MX1, GPM6B, AOX1, ABCA8, IFI44, CRABP1, TPBG, ISG15, GATM, ZBTB20, ASPN, ARMCX1,
ACKR3, FRY, FBP1, NRCAM, GALNT6, SAMD4A, PTK2, KRT19, DNMT3A, SLC2A10, HILPDA, SGCE, KCNJ16, HERC5, DIO1, XAF1, OAS2, MT1E, SNX11, ARMCX3, PDGFD, ADGRL4, AGTR1, SFRP1, MMD,
TFPI2, IFI16, ADD3, ZNF160, ADIRF, EDNRB, CDC20, PRR11, PHLDA1, PTGER4, CD83, TCIM, ZBTB10, PLN, QKI, OCRL, KLF9, ENPEP, PNMA2, LXN, THBS2, MX2, CD302, TMEM47, IGF2BP3,
EEF1A2, TREM1, BEX4, NFIB, SPARC, TMSB15A, JAM2, BBX, ANXA10, RNF128, SNX7, SCAF4, DNAJC12, NANOG, DHRS2, NES, ADGRF5, RAB11FIP1, MXRA5, SGK1, ZNF721, UBE2G2, CXCL12, MSR1, PUDP,
F2R, GAS1, PDE8B, PBX1, TEK, DACH1, PFKFB3, GNAS, SRPX, ALDH1A2, MKNK2, MS4A4A, SMURF2, FABP4, PELI2, IL17RB, SAMSN1, ENPP1, NCAM1, PLEKHM1, PAH, IFIT3, FEZ1, RGS5, LCP1,
RET, HTR2B, DNAJA3, ATP8B1, CRK, WSB1, TFEC, FBLN5, PAPSS2, NFKBIE, ARMCX2, CRIP1, ZNF91, AKAP12, CD93, CEP15, PLAT, PKIA, ARHGEF40, LRRC17, ARHGDIB, ACTA1, FCGBP, RHOBTB3, ZNF83,
LY6E, STON1, EPAS1, CXCL6, GRK5, GPM6A, HNMT, RPL10, KLHL41, TCEAL2, CXCL10, VNN1, CNR1, MXI1, THBS1, GUCY1A1, ASCL1, RADX, CSAD, RHOBTB1, SGCG, RIGI, PITX3, ARHGEF6, OAS1,
NOX4, NPY1R, PDIA3, BCHE, LYZ, CXCL14, FAR2, ZNF44, ERAP2, ZNF652, CDO1, TOX, ZNF573, SOBP, CTSS, VDAC1, PLSCR4, COL10A1, RAB29, MCL1, PDZK1, BST2, U2AF1, MAB21L1, RTN2,
ANK2, HHEX, MT1F, FMO1, PAK1, IFIT2, VCL, LRRC37A3, ZEB2, HBB, DHX40, BEX3, MFAP5, SSPN, MARK1, KLF11, GAP43, SERPINA5, SDCBP, SKAP2, CD36, ADRA2A, MPPED2, MYBPC1, ABCB1,
CREB5, FBN1, MAN1C1, CPQ, SALL2, PODXL, PDK4, DENND1B, SORBS1, VEZF1, GPC3, NPL, C1orf54, OGN, HERC6, GATA3, UGT2B28, AQP1, ZFPM2, ENPP4, CPM, ASAP1, ZNF107, CX3CR1, MEOX2
